Desoxypeganine
Homo sapiens, Enrichr library LINCS L1000 Chem Pert Consensus Sigs

Set type: genes differentially expressed after treatment with a drug or compound
Resource: https://maayanlab.cloud/sigcom-lincs/#/Download

Up-regulated or higher (246):
DYNLL1, ARHGAP15, CD2, CXADR, IPO5, CMPK1, DHRS9, HAT1, CCNA2, ADAM10, MELK, PURA, FABP1, CARMIL1, HNRNPK, HAL, SATB2, ENO2, ANXA6, CEACAM5, VPS35, MUC5AC, CDH2, NRN1, PDZK1IP1,
CHL1, REEP5, ATP10B, RGS4, FXYD3, COMMD10, CORO1A, SERPINA1, KDM6A, TRIM44, CXCL3, RBMX, DEFB4A, TOX3, DHFR, HSPD1, VNN2, TLR4, NOX1, PTPRN2, TFF1, PUDP, GPC3, CDH3, PSRC1,
FUT8, HNRNPA3, STAT3, SERPINB1, LCN2, VSNL1, PLP1, EIF5A, MARCKS, STEAP1, SRSF7, PRKACB, KIF20A, TNC, BCLAF1, RBBP4, VIL1, TSPAN8, SOSTDC1, AXIN1, SPTBN1, CHI3L2, CAND1, SOX9, ASCL1,
SERPINA3, EPHB2, PSMB7, MAL, TDP1, PAICS, PLPP3, ERO1A, PRPS2, YWHAH, APOA2, EHBP1, ADGRA3, ACOX2, IKBKE, HIGD1A, PLOD2, PBK, FCN1, NTS, STC1, SRC, SV2A, CDHR1, BBX,
TPX2, S100A7, HLA-DRA, GPA33, CBX1, BPHL, DMD, CXCL8, BMPR1A, DENND2D, TAC1, WSB2, PFKL, CAMK2N1, PTP4A2, GNB1, PGAM1, SMC1A, PSIP1, RAB32, NEBL, TNFAIP3, DENND1A, ZRSR2, ZBTB38,
RAB14, RGS20, KAZN, ENC1, ANP32E, KLF4, PAK1, ME2, KIF5C, HLA-DPB1, CDK14, SMARCA1, LPXN, HSD17B4, COTL1, CEACAM6, NCAM1, INPP5F, MMP3, DDAH1, FERMT1, CTNNA1, STMN2, SCD5, NPM1,
COL4A5, PEBP1, AFP, CYP24A1, S100P, SLC25A5, DRC9, EIF1AX, TUBB, CCDC47, VCL, NCOA4, IL6ST, EIF2S3, ARHGAP26, IL13RA2, PLSCR4, CTNNAL1, RNF38, LRRN3, HNMT, HNRNPAB, YES1, COL9A3, IL2RG,
CEACAM7, CCR7, PTX3, FAR2, LMO4, PJA2, AP1S2, GPM6A, KCNJ16, PTBP3, PFN2, EDNRB, SLC5A6, RBBP7, ERAP2, PAK2, LEFTY1, GINS2, PARK7, TYRP1, AKT3, SERBP1, AGR2, FGFR4, APOBEC3B,
KCNMB1, GNAQ, HNRNPA2B1, DKK1, RPL14, USP9X, KLF2, GLUD2, ZIC1, CFLAR, LRP4, PI3, FAM171A1, PF4, AK4, BEX1, DIAPH2, LMNB1, SET, PLK1, HNRNPD, CTPS1, CORO2B, HSPA8, GALNT12,
HNRNPH1, AKAP12, CETN3, GPM6B, GPRC5A, RHOB, DUOX2, PBX3, CD200, SRSF1, SNAP25, SELL, CXCL1, TFF3, DDX21, SULT1B1, RAB23, SLC6A14, WFDC1, PLAT, MMP12

Down-regulated or lower (244):
AZGP1, S100A2, RARRES2, CP, PDLIM2, ACSL1, ITGBL1, NMU, COMP, NOX4, CTSA, RYR1, MSR1, MMP2, BGN, NPY, FAP, BST2, DDX3Y, ZNF586, PLIN2, SPINT1, RBM38, PLA2G4C, EXPH5,
ECM1, SGK1, ZBTB20, MYL1, TNNT3, CSRP3, ALOX15B, SERPINB5, MT1X, TPD52L1, CEBPB, CRISP3, PLXNB2, TMEM45A, TNNC1, RFTN1, KLF5, MYBPC1, VEGFA, PAPSS2, YBX3, SLC3A2, GREM1, RABAC1, MPC2,
TNNT1, BSG, IGF1, ACADVL, FKBP4, ASNS, AMIGO2, ETFA, USP9Y, PMM2, DENND1B, TSPAN13, HOPX, HCFC1R1, CRYAB, CLIC5, TPM3, PLEKHM1, MYH2, YTHDF1, PRDX2, PDGFRL, ANPEP, ZNF512B, EEF1A2,
ECM2, PCSK5, CHST15, AQP1, IGFBP2, ACTA1, TTN, PXDN, ZBED2, CHI3L1, IL1R1, MAP7, DSE, SCGB2A1, COL10A1, PLD3, KRT14, ERG, RTN2, MMP7, PDLIM3, SFN, VTCN1, MRPL12, SFRP4,
LSM5, TACSTD2, KRT18, GUSB, SLN, CKM, CDKN1A, LAP3, TES, PRKCH, RPS4Y1, AEBP1, ORC1, GUCY1A1, THBS2, NR1H3, DNAJA3, CPM, ADGRF5, EFNA1, COXFA4L2, CA2, TIMP3, CRYBG1, PDGFC,
PUF60, MT1E, DCN, FUT1, WDR13, CTSZ, ANOS1, TNNI1, C1QA, PDGFD, MEST, EPHX1, LAMP5, CILP, SLC38A1, CXCL14, MYL2, DPP4, ARG2, INHBA, PFKFB3, UCP2, MPPED2, GOLGA8H, SMPX,
TRIP6, ADGRG2, CRABP2, CCN2, HLA-DQA1, MAF, MFAP5, TIPARP, KRT15, OPN3, PDLIM5, SDC4, CFH, CDC20, EPHA3, TAX1BP3, FRMD4B, GABRE, PTP4A3, CTSD, SLC7A5, HPGD, NNMT, CD40, PERP,
ACTB, FILIP1L, ZFPM2, SLC75A1, TXNRD1, SLPI, SYNM, HOXC10, NUPR1, EIF1AY, TPSB2, C1QB, APOD, ARHGEF7, LY6E, ATP2A1, MMP11, GPNMB, DEPTOR, MYBPC2, FABP4, WASF1, HSD11B1, FTH1, TNNC2,
CLC, G6PD, KLF13, KCNE4, KDM5D, BCAM, ASPN, TNNI2, JUP, CA3, PMEPA1, TIMP1, DSP, KLHL41, ENO3, MME, MYOT, MB, DAB2, SLC30A1, CD55, CD9, PLEKHA5, TAGLN, SPP1,
KRT5, PDE4DIP, TGFB1, KRT8, BEX4, MN1, EXT1, CSTA, PPP1R16B, TMPRSS3, ZDHHC11, SPON2, ARNT2, MMP19, E2F2, MGLL, SCGB1D2, TRIB3, NIT1
